BRD-K36961619
Homo sapiens, Harmonizome dataset LINCS L1000 CMAP Chemical Perturbation Consensus Signatures

Set type: small molecule perturbation
Association: gene-small molecule associations by differential expression of gene following small molecule perturbation
Measurement: gene expression by L1000 assay

Increased expression (267):
PEX11A, SLC16A6, ADAM22, PTPRF, STX4, PHKA1, SPG7, GGA2, IKBKE, RHPN1-AS1, KIF5C, POLE, QSOX1, NINL, APBA2, ADAT1, ZAP70, RNF40, SIDT1, CROCCP2, CFAP44, GRAMD1B, ANKH, PRR13, DCLK2,
GCNT2, TCIRG1, CDKL5, ARNT2, ATP1B2, PAFAH2, DGCR8, KRT32, OAZ3, PLP2, ZFP2, MLYCD, PPIL2, SORCS3, GABBR1, SEC14L1P1, ZNF500, CIB1, CSNK1D, UBE2L3, FAM120C, TUBAL3, CCDC82, SPECC1L, GAK,
ACTR3B, SLC25A1, MYBL1, B3GALT5, HIP1R, KIF4A, MED15, CHMP1A, ZNF573, FUT9, FOXM1, MIR9-1HG, MGST2, DLG3, NSUN5, LY6G5C, ZNF180, DCT, GABRB1, CHST10, SNTB2, EFNA4, SETD4, NPRL3, SULT1A2,
FAM114A1, CDCP1, BCO1, TXN2, AP3S2, SH2B1, KLHL22, KIAA0753, GRIA2, DNMT1, SMAD5-AS1, SLC26A10P, MRNIP, GGA1, ZNF107, SEMA3E, GTF3C1, CABIN1, TRADD, SNTA1, ZNF702P, DGS2, KLRG1, SCAMP4, SP140L,
PBX1, RHOT2, SLC4A4, BANP, GSTT2, ZER1, MCM5, PYHIN1, PATJ, LYZ, GSDMB, NSUN5P1, STARD3, FAM184A, VPS33B, ZNF287, PPP1R9A, TUBGCP2, ZCCHC2, USP10, SFMBT1, ZNF675, MMP20, LINC01278, TMED3,
LOC155060, LIMCH1, PFKP, GLOD4, IFNA14, SYCE1L, RNASEL, ZNF117, OR2B6, SLC2A11, PHLPP2, CD3E, ILF3, CACNA1I, HIRA, IFNA16, C2CD3, TMEM254, LRRC14, VPS35L, DNMT3L, KIF13A, MYO9A, SULT1A1, MC2R,
PARP12, ADGRL3, KPNA6, MINK1, TRIM52, FCGBP, TMEM51, XPO6, NUMA1, CLEC16A, TTC12, NAIP, AZU1, RANGAP1, SLC16A10, ZNF74, CNNM3, GUCY2D, CCDC121, CD247, TRIM45, POU2F3, EPB41L5, LPCAT1, STK39,
NEU3, TXNRD2, KRT85, TOP3B, CIAO3, EFHD2, IFT70A, USP36, FAT1, TXNRD3, TMBIM6, ACO1, STYK1, PLEKHB1, DPY19L1P1, SLC20A2, PAX6, RAB36, TBC1D30, DDI2, CENPBD2P, PPM1E, LZTR1, FIG4, RNFT2,
ADCY2, CTSW, BCR, LDOC1, NONO, RNASE2, MAPK1, VPS9D1, SMO, GSE1, CCL5, GALNS, HGS, PGAP3, AQP3, MAGEB2, SLC30A4, NCAM1, TUBG2, TAS2R8, FKBP4, CSGALNACT1, SH3BGRL, MAP3K3, CBY1,
DPY19L2P2, NALF2, MORC2, INPP5K, RAB26, ZNF764, COL4A5, UBE2O, IPO13, DNAJC11, ERCC3, C22orf46P, MCHR1, CD83, ARSB, TAB1, SLC25A22, BRWD1, NAP1L2, BLM, DENND1B, TMEM147-AS1, NBEA, B3GALT4, GGT1,
INTS1, CROCCP3, OLFM4, DGKG, OR7A17, MGRN1, ANGPTL4, PCDHB1, TBCD, KIF22, RFWD3, WRAP53, TMC5, HNF4G, KIAA0408, LTF, MRPS14

Decreased expression (145):
SEM1, LMCD1, SH3PXD2A, DEFB4A, MCC, TFB2M, RPS27L, RBBP8, CLDN1, IBA57, UTP11, CLDN16, OR2H1, GUCY1B1, ACTB, TMSB4Y, ITPKC, SPIN1, MRPS31, KYAT3, ALG5, SSR3, SNRPB2, FGL1, EEF1E1,
TNFRSF17, LAMC2, STK17B, MRPL33, TSLIG2, DSC2, DSG3, TSLIG3A, CSNK1G3, DPM1, MED6, TUBA1C, ELOC, GNAI3, IL36G, FLRT3, PPA1, CDKL2, ADH5, IER3IP1, SPON1, PRKAA1, DCTN6, RAB1A, RPL35A,
SIAH1, PRDX4, TSG101, HTR1F, C7, PELI1, CCNG1, IRF4, TXNL1, NTAQ1, PROS1, MXD1, RARRES2, COIL, THBS2, TGM1, RPS7, IL36RN, PTPN2, TIMM17A, EIF2B2, NAPG, MED28, EHD4, PRRG3,
PPID, MEX3C, ACTR10, HYAL1, THOC7, FAM30A, CSF3, THOC1, WIPI1, SPIDR, LAMA2, RDH14, LUC7L2, CCDC28B, OXT, OSBPL9, FNDC3A, CYTH3, GADD45A, MRPL13, DOK5, SNAI2, UCHL3, TTR, TRIAP1,
ISCU, SLAMF7, CSGALNACT2, COPS8, SST, COPS2, CALY, RNF39, RDH11, RPL26, PPP2CA, AOPEP, RWDD1, DYNC1LI1, PEAK1, CH25H, SLC25A32, WWC2, TM2D1, PLPPR4, SEH1L, NNMT, MRPS22, SERPINA10, RSL24D1,
CEACAM5, NTM, TSC22D2, BCCIP, TFG, LAMTOR3, PFDN4, GAB2, DHCR24, CCDC69, RPL35, CDYL, HINT1, CREB3L1, ATP6V0A2, GSTA4, PIGC, CCN4, EIF3J, UBE2N
